Set: MCF7 KI16425 10UM 24H
Species: Homo sapiens
Database: Enrichr library Sciplex Drug Perturbation Signatures 2025
Set type: genes differentially expressed after treatment with a drug or compound
Resource: https://jaspar.elixir.no/

Up-regulated or higher (498):
CTNNA3, SULF2, SMARCC2, ZMYND11, LRP10, ESR1, WDR43, RAN, PIK3C2A, ANKRD12, CIZ1, PUS7, KRT18, ADCY1, NRAS, EMB, SCCPDH, RPL32, TCF12, HIF1A, LDOC1, CFAP161, SET, PLXND1, SIPA1L1,
RNF10, SCAMP2, MAVS, ERGIC1, ARHGAP24, ARAP2, AK1, ZHX2, NUDCD1, DTNA, DCPH1, ALCAM, LAPTM4B, SKP1, RBM6, NEK7, PTPN11, NRCAM, RFC5, HECW2, AGPAT3, VAMP8, SEMA3F, HSH2D, PUM1,
KMT2A, NUP54, YY1AP1, SPDEF, ITPRID2, ZNF708, SPG7, HS3ST3A1, PARD3, RBM25, HELZ2, NUP93, FHIT, SERF2, SLC25A1, REST, NHS, PNISR, VPS53, NAA50, EIF2AK2, EEIG1, COBL, TRAPPC6A, RPS8,
FAM91A1, TOR1AIP2, PRR12, DCTN1, PPP4R2, PIP4K2A, SGCG, KRT8, TBL1XR1, PANK3, RBBP6, HEATR6, FTSJ3, PRRC2C, N4BP3, RBM33, TRIM56, LNPK, KIDINS220, NSD1, GATA3, DHX36, PMEPA1, SAMD11, RPLP0,
CAPZA1, SMIM14, CLU, TMC4, HACD3, EPB41L1, SBNO1, MROH1, CALU, VPS45, TMTC2, EEF2K, HACL2, AHCTF1, DNASE1, RPL14, TIMP1, BARD1, SERPINA2, RSL24D1, TRAM2, STAT1, WWP1, BICRAL, CTNND2,
IFIH1, MNAT1, HSPB1, RAD51B, MYL6, TMEM44, PHKB, ATP5MC2, PROC, RASAL2, VDAC1, CA2, DNPEP, USP32, MFN1, PWWP2A, COXFA4, EMSY, MYO9A, GSN, TXNRD1, NAALADL2, ABCC5, YPEL2, DERL2,
VIRMA, JMJD1C, ELP2, SMARCD2, PXDN, SLC24A3, HELLS, SMYD3, ATP5F1D, AKAP9, FIS1, ATXN7L3B, ZC3H8, SLCO3A1, SFXN2, KIF16B, RPL9, RPS14, GNGT1, NSMCE2, PRKCA, CLDN4, MED13, MB21D2, CENPB,
MRC2, ADAMTS19, TDP1, EPHA6, TYSND1, TAOK1, RPL34, BICD1, RNF216, RPS15, PRPF38B, RPL7L1, PTPRG, RNF130, SCAF11, ELAPOR1, BFAR, FBP1, ARFGEF1, KLC3, MUC1, PPP3CA, PMP22, KRCC1, EEA1,
KMT2C, SERINC1, RALGAPA1, PRKAR2A, FBXW4, PTCD3, STRN, USP36, ZNF107, SYTL2, APP, SRP72, EIF3E, TRPS1, KIFBP, HIPK1, HDLBP, JADE3, PGR, PPHLN1, PUF60, TMX4, RPL31, SECISBP2, YTHDC2,
KTN1, SNX4, PI4KB, DMXL2, ARID2, PFKL, CADM1, HNRNPU, FAXDC2, JAK2, SRSF1, IFI27, UBP1, CSTPP1, H4C8, GNA11, DNM2, CDV3, BPTF, CHMP1A, ALDH6A1, PA2G4, HLA-B, PDZRN3, GNL3L,
RHOBTB3, TRIM25, SP100, DIAPH2, UBN1, MARK4, ACAP2, NBAS, WWC2, SURF4, PAPSS2, AUP1, KRT19, AHCYL2, TK1, CORO1B, ARID3A, RPS28, TMBIM6, RIGI, RAPH1, AKAP13, KIAA0319L, CYB561, MTSS1,
HSPA8, PFDN4, RPS4X, BCAP31, RPS5, OSBPL10, RNF43, DZIP3, ELK4, ATRN, FOXN3, ERLIN2, RPL30, TMED4, PTPRF, PPM1H, TEAD3, MYH14, POLR2D, PLXDC2, MAP7, DRAM1, RPL11, OLA1, UBR4,
CUEDC1, PKN2, SYNE2, PPP1CB, CANX, VPS13A, RPN2, GNAS, SECISBP2L, GOLPH3, DHX9, ZNF148, BAG3, DCAF6, CSDE1, ASXL1, FKBP4, CALR, GXYLT1, RPS6, LPCAT1, ANO10, PHACTR2, SLC39A6, SCMH1,
CHD9, SOS1, GRINA, NKAIN1, MAGI3, USP4, PCGF5, ECE1, WDR44, IGFBP5, DYM, RNASE1, STMN1, PSMB5, ITGB6, DAD1, BRAF, WDFY3, LAMP2, GOLGB1, BZW2, ANK3, PRPF8, TLE5, DDB2,
TTC3, COPS3, PTPN12, MTCL1, PLCB4, CBX5, TMEM64, SEC14L1, NR2F2, SLC12A2, PSME4, SLC6A14, EEF2, PDS5B, ANKRD13C, TANC2, HSP90AB1, AHNAK, STIM1, CALM1, YTHDF1, CST3, DIAPH1, TNKS2, RNASEH2C,
TASOR, PCSK2, CPT1A, BCAS1, NIN, ELOVL2, YY1, DSPP, NUP133, PPP6R3, NR6A1, ZC3HAV1, UBXN4, GLRA3, POTEF, USP15, ABL2, HIP1, PTMS, GRAMD2B, ZDHHC17, PCNX4, PLCXD3, RSRP1, MKNK1,
MAP3K1, PAPOLA, ZNF106, PALS2, CLTB, STAU1, SCD, HSP90B1, MALRD1, CERS6, SIPA1L2, PIGS, SLC23A1, ADAR, SRGAP1, FXR1, SH3GLB2, MYO10, CYP1B1, SLC37A1, TKT, RPS9, PLD3, PARP14, CHML,
PPM1K, PFN1, SPIDR, ATAD2B, S100A10, RPL10A, CALML5, STX12, PERP, S100A11, TMEM192, ANKS1B, MACROD2, RNPS1, SUGP2, CFAP97D1, ZFPM1, ELMOD3, EPHA7, EDEM3, SEZ6L2, MRI1, INTS6, MCUR1, RPS2,
CDPF1, CCSER1, VCP, DTX3L, APMAP, ANKLE2, SKAP2, RPL18, PPP1R13B, RAB31, DIP2C, SESN2, OGDH, SYTL4, MGST1, MAX, SMC1A, SAMD9, ZKSCAN1, PTMA, SCAF8, FLNB, UBE2D3, PARD6B, MYO5A,
RBM15, ZZZ3, TRAPPC10, RPRD1A, EI24, PCYT1A, SLC30A9, SCUBE2, PLIN3, MTFR1, DNAJB14, RMDN1, SLC4A7, CLEC16A, ATP1B1, EDEM2, CMTM8, PPM1L, GAPDH, ASXL2, PRDX5, ZNF217, RAP1B

Down-regulated or lower (499):
AAK1, ABR, ACAD9, ACBD6, ACTN4, ADAM10, AFG3L2, AGAP1, AKAP10, AKAP8L, ANKIB1, ANKRD17, ANKRD28, ANKS1A, ANXA4, AOPEP, AP1G1, AP2S1, APBB2, APPBP2, AREG, ARFIP1, ARHGAP10, ARID1B, ARID5B,
ARIH1, ARL6IP1, ARMC9, ARRB1, ASH1L, ASPM, ATAD2, ATG2B, ATP6V1A, ATXN1, ATXN2, AURKA, AUTS2, B4GALT1, BAG1, BASP1, BAZ1A, BCAS3, BCAS4, BCL9L, BMP7, BMPR1B, BRCC3, BRD4, BRI3BP,
BRIP1, BRWD1, BTBD7, BTBD9, CALM2, CASZ1, CBFA2T3, CBX3, CCDC125, CCNY, CD58, CD9, CDK13, CELSR1, CELSR2, CEMIP2, CENPE, CENPF, CEP83, CEP89, CHD1, CHLSN, CHURC1, CKAP2, CKAP5,
CLASP2, CLIC4, CLNS1A, CLTC, CNKSR3, CNPY3, COBLL1, COG5, COL4A5, COL5A1, COMMD10, COX7C, COX8A, CRTAP, CRTC3, CSAD, CSE1L, CSNK2A2, CSRP1, CTSD, CTTN, CUX1, CXXC5, CYRIB, DCAF4,
DCDC2, DDHD1, DDI2, DDX24, DDX42, DENND1A, DGKH, DLC1, DLG1, DLG5, DNAJB6, DNAJC16, DNAJC22, DOCK5, DOP1B, DPF2, DPM1, DSCAM, DST, DSTN, EGR1, EIF2S1, EIF4G2, EIF4G3, ELOF1,
EMCN, ENAH, ENO1, ENOSF1, ENSA, ENTPD5, EPHA4, EPS15L1, ERBB3, ERC2, ESRP1, ESYT1, ETFA, EVL, EXOC4, EXOC6, EXOC6B, EYA2, EZR, FAF2, FAM120A, FAM133B, FAM13B, FANCC, FBXO28,
FBXO33, FBXO34, FBXW11, FBXW8, FLNA, FNBP1, FNBP4, FOXK1, FOXP1, FRS2, FTO, FUT8, FZR1, GABPB1, GALC, GALNT6, GATAD2A, GATAD2B, GFRA1, GIPC1, GLG1, GMPS, GNA12, GNA14, GON4L,
GPATCH8, GPBP1L1, GPC6, GPR39, GPRC5A, GRB2, GREB1, GRHL2, GSE1, GTF2IRD1, H3-3B, HDAC2, HDAC4, HEATR5B, HERC4, HEXA, HMGB1, HNRNPA1, HNRNPR, HS6ST3, IDH2, IFI6, IGF1R, IMMP2L, IQGAP1,
IST1, JARID2, JUP, KAT6B, KCNK6, KCNMA1, KDM3B, KDM5B, KDM6A, KIAA1671, KIAA1958, KIF20B, KPNA2, KYNU, LAPTM4A, LARGE1, LARP1, LARP1B, LARP4B, LCORL, LDLR, LDLRAD3, LIN52, LITAF, LLGL2,
LOC112694756, LONRF2, LRP1B, LRRC1, LRRFIP1, LUC7L, MAML3, MAP2K4, MAP4K4, MARK2, MARK3, MAST4, MASTL, MBD4, MBD5, MBTD1, MBTPS1, MCCC2, MCU, MDM2, MECP2, MED13L, MGAT5, MGRN1, MICU1,
MIDEAS, MKLN1, MMS22L, MPHOSPH8, MPP2, MREG, MRPL41, MTA3, MTDH, MTPN, MYADM, MYH9, MYO5C, NAA15, NAA25, NACC2, NALF1, NARS2, NBPF15, NCBP1, NCKAP1, NCOA2, NCOA6, NCOR2, NDE1,
NDUFAF6, NECTIN2, NEMF, NF1, NHERF1, NHSL1, NOS1AP, NPAS3, NPEPPS, NQO1, NR3C1, NT5C2, NTN1, NUP98, OGA, OSBPL9, PACSIN2, PAN3, PCGF3, PCGF6, PCNT, PCSK6, PDLIM5, PDXK, PHACTR4,
PHB1, PHC3, PHTF1, PIGL, PITPNC1, PKM, PKP4, PLCG1, PLEKHB2, PLXNA4, POLR3E, POU2F1, PPIP5K2, PPL, PPM1D, PPM1G, PPP1R12A, PPP1R2, PPP2R5C, PPP3CC, PPP5C, PRDM4, PREX1, PRKCSH, PRPF6,
PRR11, PRR14L, PSEN1, PSMD2, PTBP2, PTBP3, PTGES2, PTPRE, PTPRK, PTRH2, PUM2, QKI, RAB11FIP3, RAB3GAP2, RAB6A, RAB7A, RAD51C, RANBP17, RANBP2, RBM39, RC3H1, RCC1L, RCL1, RCOR1, RFWD3,
RGS6, RHEB, RMND5B, RORA, RPL15, RPL36A, RPL4, RPLP1, RPLP2, RPRD2, RPS11, RPS27A, RPS29, RPS6KB1, RSRC1, RUNX1, S100A13, SAMD8, SAPCD2, SARS2, SCAI, SCLT1, SDK1, SEC11A, SEC23A,
SEC31A, SENP5, SEPTIN9, SERPINA3, SETD1B, SFMBT1, SFPQ, SFXN5, SH3BGRL, SH3BP5, SH3RF1, SIDT1, SIK3, SINHCAF, SIPA1L3, SKA2, SLC16A6, SLC25A12, SLC25A21, SLC43A2, SLC7A2, SLC9A7, SLF1, SMARCC1, SMC4,
SMURF1, SNX14, SPAG9, SPIRE1, SPNS1, SPPL2A, SPTBN1, SSR4, STAM2, STK24, STRBP, STRN3, SYAP1, SYNJ2BP, TAF3, TARS3, TBC1D14, TBC1D9, TCF25, TCF7L2, TENT4A, TET2, TFF1, TGOLN2, THOC2,
THSD4, TIAM1, TLK2, TMED3, TMED8, TMEM164, TNKS, TNPO3, TNRC18, TOM1L1, TOP2A, TP53, TPD52L2, TPM1, TPM3, TPM4, TPX2, TRA2A, TRIM33, TRIM37, TRMT2B, TRPM7, TSEN2, TTC1, TTC19,
TTLL10, TUBA1B, TUBB4B, TUBD1, TUBGCP2, TUG1, UBA52, UBAP1, UBC, UBE2D2, UBL3, UBR2, UBR5, UGDH, UNK, USP3, USP8, VAV2, VCL, VEZT, VMP1, VPS13D, VPS72, VTI1A, WAPL,
WASHC5, WIPF1, WSB1, WWC1, WWOX, XPOT, XRCC6, YWHAE, YWHAG, YWHAQ, YWHAZ, ZBTB2, ZFAND3, ZFHX3, ZFYVE16, ZMYM2, ZMYM4, ZMYM5, ZMYND8, ZNF33A, ZNF623, ZNF638, ZNRF1, ZNRF3
